Gallic acid_NCI-H460
Homo sapiens, Harmonizome dataset Tahoe Therapeutics Tahoe 100M Perturbation Atlas

Gallic acid perturbation in NCI-H460 cell line (Tahoe Therapeutics)

Set type: drug perturbation
Association: gene-drug perturbation associations by differential expression of gene following drug perturbation
Measurement: gene expression by RNA-seq

Increased expression (100):
PM20D1, CDH11, HSPA5, GDA, COL5A2, DST, BZW1, COL8A1, CD55, SPOCK1, AHNAK, EEF2, SPTBN1, DYNC1H1, MCL1, KYNU, GRAMD1B, ENO1, HERC4, IGF1R, RPL4, SH3KBP1, MAML3, ACTG1, GAPDH,
SMOC1, RPL23, EIF4A1, POTEF, ANXA2, ZEB2, PDE10A, PDLIM5, RPS4X, SMAD2, PITPNC1, CTIF, FMNL2, RAB3B, UCHL1, NTN4, CYP1B1, ADARB2, TMSB10, RASSF8, RPLP1, EZR, COL4A5, NPAS2, TGFBR1,
PCBP2, SLC7A11, FTH1, SLC7A2, RTN1, DNER, INTS6, EIF4B, DOCK5, KIAA0825, BNIP3, LDHA, SAMD4A, MDM2, RPL3, FAT1, ZSWIM6, MGST1, RPS4Y1, RPS3, PRKAA2, BCAR3, RPS27A, ANTXR1, PTPRM,
SNCA, COL4A6, EVA1C, CALR, HSPD1, HSPA8, PHF20, DISP1, WWTR1, APP, HNRNPA1, NFE2L2, SERPINE2, SCARA5, SORBS2, SLC44A1, YWHAE, PGK1, PDE1A, MYL6, PRKN, CREB3L2, RPL12, DUSP4, PBX1

Decreased expression (100):
- GBE1 (1,4-alpha-glucan branching enzyme 1)
- ZC3HAV1 (zinc finger CCCH-type containing, antiviral 1)
- NAMPT (nicotinamide phosphoribosyltransferase)
- NDRG1 (N-myc downstream regulated 1)
- FNDC3B (fibronectin type III domain containing 3B)
- RPS6 (ribosomal protein S6)
- ESYT2 (extended synaptotagmin 2)
- NBEAL1 (neurobeachin like 1)
- RBMS3 (RNA binding motif single stranded interacting protein 3)
- NRCAM (neuronal cell adhesion molecule)
- SLC2A3 (solute carrier family 2 member 3)
- LIMCH1 (LIM and calponin homology domains 1)
- SEMA3A (semaphorin 3A)
- PTPN12 (protein tyrosine phosphatase non-receptor type 12)
- IGFBP3 (insulin like growth factor binding protein 3)
- KMT2E (lysine methyltransferase 2E (inactive))
- RTN4 (reticulon 4)
- WARS1 (tryptophanyl-tRNA synthetase 1)
- KTN1 (kinectin 1)
- PTGR1 (prostaglandin reductase 1)
- PDE3A (phosphodiesterase 3A)
- KMT2C (lysine methyltransferase 2C)
- HSP90B1 (heat shock protein 90 beta family member 1)
- PDIA3 (protein disulfide isomerase family A member 3)
- SBF2 (SET binding factor 2)
- GOLGA4 (golgin A4)
- PCBP3 (poly(rC) binding protein 3)
- NUCKS1 (nuclear casein kinase and cyclin dependent kinase substrate 1)
- RABGEF1 (RAB guanine nucleotide exchange factor 1)
- MYOF (myoferlin)
- UBA6 (ubiquitin like modifier activating enzyme 6)
- NALF1 (NALCN channel auxiliary factor 1)
- WSB1 (WD repeat and SOCS box containing 1)
- ERO1A (endoplasmic reticulum oxidoreductase 1 alpha)
- CTNND2 (catenin delta 2)
- IFIT3 (interferon induced protein with tetratricopeptide repeats 3)
- CNOT2 (CCR4-NOT transcription complex subunit 2)
- ATP1B3 (ATPase Na+/K+ transporting subunit beta 3)
- EFNA5 (ephrin A5)
- RPS2 (ribosomal protein S2)
- RPL9 (ribosomal protein L9)
- FAM13A (family with sequence similarity 13 member A)
- LUC7L3 (LUC7 like 3 pre-mRNA splicing factor)
- USP34 (ubiquitin specific peptidase 34)
- RBPJ (recombination signal binding protein for immunoglobulin kappa J region)
- SLC25A37 (solute carrier family 25 member 37)
- P4HA1 (prolyl 4-hydroxylase subunit alpha 1)
- LSAMP (limbic system associated membrane protein)
- FNIP1 (folliculin interacting protein 1)
- LAMA5 (laminin subunit alpha 5)
- SPAG9 (sperm associated antigen 9)
- NUP58 (nucleoporin 58)
- SLC16A6 (solute carrier family 16 member 6)
- RGS2 (regulator of G protein signaling 2)
- SETD5 (SET domain containing 5)
- INSIG2 (insulin induced gene 2)
- MFF (mitochondrial fission factor)
- PRKRIP1 (PRKR interacting protein 1)
- NCKAP5 (NCK associated protein 5)
- CEP170 (centrosomal protein 170)
- CHD1L (chromodomain helicase DNA binding protein 1 like)
- MGAT5 (alpha-1,6-mannosylglycoprotein 6-beta-N-acetylglucosaminyltransferase)
- AUTS2 (activator of transcription and developmental regulator AUTS2)
- SUCO (SUN domain containing ossification factor)
- SERPINB2 (serpin family B member 2)
- NBAS (NBAS subunit of NRZ tethering complex)
- ADGRB3 (adhesion G protein-coupled receptor B3)
- ACBD3 (acyl-CoA binding domain containing 3)
- STC1 (stanniocalcin 1)
- PHLDA1 (pleckstrin homology like domain family A member 1)
- TMEM165 (transmembrane protein 165)
- NCOR2 (nuclear receptor corepressor 2)
- MSN (moesin)
- PRKD3 (protein kinase D3)
- SEC31A (SEC31 homolog A, COPII component)
- SLC2A13 (solute carrier family 2 member 13)
- STARD4 (StAR related lipid transfer domain containing 4)
- AP3B1 (adaptor related protein complex 3 subunit beta 1)
- COPA (coat protein complex I subunit alpha)
- GNGT1 (G protein subunit gamma transducin 1)
- ZFC3H1 (zinc finger C3H1-type containing)
- ZNF292 (zinc finger protein 292)
- ANO6 (anoctamin 6)
- TGFBI (transforming growth factor beta induced)
- HSP90AA1 (heat shock protein 90 alpha family class A member 1)
- ZMYND8 (zinc finger MYND-type containing 8)
- RAD51B (RAD51 paralog B)
- BABAM2 (BRISC and BRCA1 A complex member 2)
- AGAP1 (ArfGAP with GTPase domain, ankyrin repeat and PH domain 1)
- CCDC88A (coiled-coil and HOOK domain protein 88A)
- PHF21A (PHD finger protein 21A)
- KIF16B (kinesin family member 16B)
- NCOA7 (nuclear receptor coactivator 7)
- BBX (BBX high mobility group box domain containing)
- IFIH1 (interferon induced with helicase C domain 1)
- AKT3 (AKT serine/threonine kinase 3)
- ATP5F1B (ATP synthase F1 subunit beta)
- NGLY1 (N-glycanase 1)
- TFPI (tissue factor pathway inhibitor)
- RBM25 (RNA binding motif protein 25)
